MCF7 RUCAPARIB 10UM 24H
Homo sapiens, Enrichr library Sciplex Drug Perturbation Signatures 2025

Set type: genes differentially expressed after treatment with a drug or compound
Resource: https://jaspar.elixir.no/

Up-regulated or higher (500):
CNIH1, RPS12, LRRC69, RPS6, NUP153, JUP, LPCAT1, GALNT2, TFRC, ATP5F1E, PRICKLE2, TRIO, DGKH, CDPF1, SOX4, LGALS3, PABPC1, PPCDC, CCND1, OGA, POLR1D, TPD52, SPG7, CALML5, CD151,
SBF2, TRAF3, ESF1, SLC30A9, KLF10, CDK17, RPLP1, TSEN54, EP400, SREBF1, DMWD, RNF115, CCSER1, UFL1, SERPINE1, ZNF706, SLC27A2, PPM1E, DDI2, IVD, STAU1, RPL7A, PATJ, ARPC2, TMEM167A,
SYT12, PCNX1, PPFIBP1, KAT6A, RPS21, ACER2, UGDH, HNRNPF, ATP1B1, SPRED2, MARK2, PSME4, RYBP, MAP3K1, ARL15, EWSR1, KRT8, SEPTIN6, IFI6, HMCN1, ARPP19, RPS9, RPS18, PPP1R14B, DUS2,
SPATS2L, SYNCRIP, ELF3, FXYD3, THADA, SPATA2L, PRPF38B, AP1B1, MTRFR, KMT2C, FKBP8, PHGDH, ANKRD50, ST8SIA6, TXLNG, MGLL, SIX4, SMARCC1, ABCC1, WWTR1, TANC2, ERRFI1, FAM168B, EAPP, RPL23A,
ENSA, HDGFL3, RHPN2, NCOR2, RPS28, NAV1, LOC102724023, STOM, ZXDC, PTPRK, YWHAB, MRPS34, CLIP1, ZDHHC7, MTREX, ACTN4, RPL28, COX7A2, METTL8, TIMP3, MTDH, GCH1, TMBIM6, TAF1D, HNRNPLL,
TKT, DCAF7, RBPJ, MLPH, PDZD8, AREG, GLYR1, RAB20, GSE1, NPRL3, ANXA2, NME1, UBE2G2, CPA6, S100A10, RPS7, RPL39, NRCAM, TUBA1C, REL, SLC43A2, ARHGAP29, CALM1, FUT8, RANBP2,
RMND5B, APRT, RHOD, TMEM131, FLNA, NRIP1, CHEK2, TPD52L1, SIPA1L3, PHAX, RPLP0, IDE, PGM2L1, MRPL13, RPS11, NUP214, SGMS1, PRAG1, SHISA5, CYP1B1, APBB2, SACK1B, OSBPL8, QARS1, MAN2A1,
TNFRSF21, CTNND2, LARS1, ADNP, ACTG1, BSG, GLDN, MYH9, ANO6, CELSR2, SLC9D1, CUEDC1, TXNRD1, RPS15A, FASN, RANGAP1, MALRD1, MORC3, SMIM14, SERBP1, RPS3, FERMT2, SLC19A2, JPT1, CTNNA1,
EEF1D, RPL27A, GDF15, SDC4, SMARCA4, VMP1, SH3GL1, RERG, PAWR, ST8SIA4, RPL29, INPP4A, GULP1, DDX56, TMEM123, SEPTIN9, MZT2B, DDB1, LSR, ARSD, EIF4B, RPS19, TMEM64, SULF2, AEBP2,
RASEF, YEATS2, INTS2, KIAA0232, RSL24D1, NRP1, GPRC5A, PRPF40A, NGLY1, DSPP, TGFB2, DTNA, RPL15, KRT15, WDR73, IGF1R, SLC7A5, TJP1, MRPS21, CCDC57, NAAA, GALNT18, FMN1, LAMP1, SHTN1,
CERS6, USP3, SERPINA2, ILF3, MTSS1, INPP4B, TUBB4B, DNAJC1, RPL18A, KRT13, PPP1R10, SIPA1L2, METTL2A, NEDD9, SUPT16H, ITCH, DGKE, GDE1, SEC22A, LRP1B, SPPL2A, TPM4, SAMD4A, TMEM131L, UBA52,
RPS17, ESCO1, DLG5, EPHA4, ATXN1, ROBO1, GTF2F2, EIF2AK3, SLC4A7, EEF1A2, MYL12A, SNX5, UBC, PRKCA, PRKAR1B, YWHAG, RPL10A, CYRIB, RPL12, MYO1E, TSEN2, RAB11FIP1, RPL19, RPL32, DDX27,
CAPN1, PTK2, SLC38A10, HIPK3, TMEM165, ATOSA, AMBRA1, SF3B4, S100A11, RPL5, TSC22D2, TBX2, TEX14, ITGB6, WDFY2, DIAPH2, KRT80, MYL12B, PHPT1, ITGA3, ARFGEF2, NVL, WWP1, ANAPC16, DDX41,
TAF4B, CASK, GSN, CABIN1, MYO1B, MACC1, TRIP11, DHX32, PDE7A, ACBD3, ASAP1, DNMBP, MAX, SENP5, USP36, TRIM37, RPL30, PITPNA, RGS6, ITGA2, PRR11, ACTN1, SMAD3, MPG, HMGN1,
NLN, OSBPL9, PA2G4, BRD4, ANAPC11, EVL, RRP1B, TRAM1, MAPK6, PLXDC2, SERINC5, RAD23B, NAALADL2, NFE2L2, EIF2S1, DDB2, RNF13, SPTLC2, SLCO3A1, RPS8, RPS6KB1, UTP20, UBR5, TPR, FOXO1,
NECAB1, PKIB, PKM, NBEAL1, PIEZO1, BTN3A3, MAP4, YWHAZ, RALGAPA2, WEE1, PPM1G, MRPL9, PTPN13, ITPRID2, APPL2, LONRF2, ST3GAL1, RPS2, ZNF217, SH3D19, RSL1D1, RIN2, RDX, PHLDA3, ABCG1,
MELK, SULF1, PTPN21, CPSF6, CCDC6, PSD3, XRN2, KCNK6, AP1S3, SRRM2, CXXC5, LITAF, POLR2L, SCD, RACK1, CSRP1, VPS28, MAP2K2, PSMA3, RPL14, FAM120A, PUDP, PODXL, USP8, BCAS4,
RPL35, CCNB1IP1, IGFBP5, APP, RUNX1, THUMPD2, ARID2, MAN1A1, PARP1, RPL37A, MED15, MARCHF10, PPM1D, SLC25A16, NANS, PSMB5, FBXW5, TNFRSF10B, MPP2, PSMD5, CDC42SE1, RNF41, TOP1, ABCA5, PUS7,
UBL4A, RPS29, KMT2E, MORF4L2, NHP2, COL4A5, USP42, NT5C2, ZNF91, HSP90AB1, MLXIP, CD24, MGA, PTPN12, MRPS25, NUAK1, DSTN, GDI2, BLZF1, NACC2, IQSEC1, HS6ST3, MB21D2, RPL38, MXD4,
OXA1L, SPTBN1, N4BP3, KRT18, LMCD1, SCRN1, CHURC1, ABCC3, XPO4, LDAH, HIF1A, DOCK4, SPTSSB, FBXW2, MAP3K20, SPTAN1, MYL6, RPL13A, TUBB, RHEB, EPPK1, TRMT112, TFF1, SUCO, YTHDF1

Down-regulated or lower (499):
NCOA3, KPNB1, GABPB1, SH3RF1, CPT1A, H4C3, PLEKHA5, APPBP2, SYNGAP1, SERPINA3, USP15, RALGPS2, SELENOS, PBX1, WIPF1, THSD4, ADAM17, MED13L, NSD1, LIN52, GMDS, GON4L, AVL9, ZNF33A, CTSD,
MED13, PRKDC, TTC28, BPTF, N4BP2, UBR2, TRAPPC9, DYNC1H1, HSP90AA1, SLC38A1, VTI1A, ZDHHC20, SLC38A2, RMND1, DLG1, TUBD1, BLTP2, INSIG1, MTA3, ARHGAP24, GREB1, XPO1, NPAS3, GAPDH, HACD2,
KIF5B, CDK13, TNRC18, PRKCE, FDPS, TOP6BL, HELLS, CBR4, DNPEP, GRN, AKAP10, TBL1XR1, SQLE, COP1, SCUBE2, ZSWIM6, GTF2I, TMTC2, SUMF1, LLGL2, SCAI, CHD4, HNRNPA2B1, TAOK1, MKI67,
R3HDM2, TRIP12, TIAM1, LDLR, MBD5, CSDE1, RNF24, CDC27, SLC1A5, KTN1, MUC1, DST, ATXN3, CADPS2, MAST4, PRKRIP1, RTN4RL1, PCYOX1, ANK3, LARGE1, ENO1, NCOR1, GATAD2B, DHTKD1, HIP1,
REPS1, ZER1, RERE, MACF1, TMCC1, HMGB1, FBP1, PBX3, VPS13B, TSG101, GREB1L, RAB6A, PRLR, HNRNPA1, TRIM33, PPP1R13B, CNOT10, MEF2A, LMBR1, SHROOM2, FNDC3A, TM7SF2, MMS19, MAPK3, LYPD6,
PLOD2, RNF213, ELP2, DIP2C, ZFAND3, KIF13A, PPP2R5E, PIAS1, DIP2B, TMEM178B, LTBP1, CELF1, PACS1, SLC39A6, TK1, UNC13B, ABHD2, AK1, HSH2D, FBXL17, STAT6, ZFAND6, CADM1, TRMT2B, ZNF718,
PROC, PARD3, SLC35E1, SPPL3, SLC7A1, UBE2R2, SAP130, FBXL20, EPS8, PICALM, EMP2, PRRC2B, P4HB, MYO6, ADI1, CREBBP, H1-10, HDGF, WDPCP, PPP6R3, CANX, SIPA1L1, RPS6KA5, YES1, CKAP4,
NR2F2, MAZ, SMURF1, RORA, SMG1, MICU2, TMED10, NUCKS1, EIF2AK2, HECTD4, KAZN, APLP2, PMEPA1, RAB2A, RPN1, HNRNPD, TMED8, KSR2, FDFT1, STK38, EXOC6B, NRG3, AHCYL2, RAD51B, PDIA3,
PTGES3, ARIH1, FAM222B, TENT2, SFXN2, MSI2, STT3B, H3-3B, BCAS1, RAB33B, HLA-E, PPIB, PCLO, DHCR7, MASTL, PPP4R3B, ANKIB1, KRT19, SLX4IP, CNKSR3, GNGT1, MAML3, NT5C3A, STAG2, TEAD1,
NCKAP1, WDR59, MAGED2, TNRC6B, HP1BP3, SIDT1, NHSL1, JAK2, SYNE2, TESK2, TMEM164, SCAF11, SPIRE1, BLM, NFATC3, COX6C, NFAT5, VAPB, NLK, FREM2, HEATR6, KAT6B, LMAN2, GAN, CCDC170,
PTBP1, CCNI, TBC1D5, HCFC1, NHERF1, ELOVL6, RFWD3, ZNF516, CALR, SRSF10, SERPINH1, AGAP1, THBS1, PPP6R2, PCDH7, ASCC3, PCF11, ERBIN, BRIP1, POTEF, AFF1, ATAD2, FBXO34, SGCG, ZMYND8,
LYPD6B, PDE8A, GPC6, HS3ST3A1, LRMDA, GLCCI1, MARCHF6, RANBP17, TPT1, HNRNPK, ADAR, AKAP1, IRX3, CUX1, TBL1X, SMG6, PTPN11, HACD3, MUSK, ZKSCAN1, FGF12, SLC12A2, NCAM2, UNK, ADCY1,
FNBP1, INSR, TRPS1, PLEC, GPATCH8, SLTM, SLC24A3, PPDPF, RB1CC1, SHANK2, ICA1, CHD8, CLASP1, SYTL2, PTPRG, UBB, SIK3, SYNJ2BP, CD63, OAZ1, MREG, ZFR, SECISBP2L, DOCK1, SLC44A2,
RFX7, BMPR2, RTN3, WAC, SON, ITM2B, KDM3B, TFDP2, MYADM, RABGAP1L, LGALS12, FCHSD2, PKP4, GTF2IRD1, MAPKAP1, ELF2, GALNT6, AKAP9, FZR1, SASH1, PIK3CB, SNX29, MYOF, BCAS3, PLEKHA6,
GPR137C, TSC22D1, SLC7A2, ADAMTS9, USP32, VKORC1, HSP90B1, NR3C1, WWOX, ZC3HAV1, ABCA12, ZFHX3, KIAA0319L, OPHN1, THRB, CDK6, ALCAM, CENPP, MNAT1, ZBTB4, IRS1, SMYD3, ARHGAP5, TTLL10, RCC2,
HELZ2, GATA3, NSD2, BARD1, SRGAP1, EHBP1, TUG1, ARID5B, STK24, ZNFX1, UBAP2, SLC35E2B, OPA3, PTPN1, DIDO1, PSEN1, OSBPL10, SETD2, CYBA, FGF13, TM9SF2, BDP1, IGFBP4, ESR1, CCDC148,
DEPTOR, RNASE3, CHD6, AKAP13, CHCHD3, RAB31, MACROD2, KDM5B, XBP1, PNISR, JARID2, PBRM1, SKA2, SEMA3C, PPP2R5C, EZH2, PTPRA, ATRNL1, WAPL, PIP4K2A, STX16, VAV3, SIN3A, PRRC2C, STARD13,
TMEM87A, PAN3, WWC1, NR6A1, LGALS3BP, RCOR1, AP1G1, GOLGB1, VPS54, TLK2, ANKRD11, BTBD9, HNRNPUL1, EIF4G3, MSH3, SLC25A25, FBXL18, MED12L, FTL, GRHL2, NCOA1, RPRD2, VCP, SLC25A21, RREB1,
CAMTA1, DCTN4, KIAA1671, PCNT, PRKCI, ATP2A2, NEMF, HECTD1, PARD6B, BCLAF1, DLC1, HIPK2, CALCR, PFKP, TMEM120B, PARP14, HSPA5, EPHA6, BAZ2B, MECOM, SRPK2, ZNRF1, PLCB4, ATXN7L1, PREX1,
SDK1, USP7, SLC25A2, PLCB1, COX5B, NPEPPS, MMP16, MYO16, TBCE, PITPNC1, AMMECR1, IDH2, AGR2, PHF21A, GNAS, HNRNPU, ATXN7, FLNB, HIVEP3, NOS1AP, GFRA1, SPIDR, RABGAP1, CPLANE1
